Organism: Homo sapiens
Source: Enrichr library LINCS L1000 Chem Pert Consensus Sigs
Set type: genes differentially expressed after treatment with a drug or compound
Resource: https://maayanlab.cloud/sigcom-lincs/#/Download

Up-regulated or higher (247):
ADCY7, ABLIM1, GPRASP1, SLC27A3, RFTN1, HMGCS2, CPB2, ADAMTSL3, PSMD6, C4BPA, SDF2L1, PFKP, LYZ, FAP, PWP1, LARP4, KDM5D, PLK2, USP14, FMO5, PCCB, TIMM22, MAN2A1, FABP4, CD93,
CDS1, EDEM3, CARHSP1, MFAP2, PDZD2, GCH1, KANK1, CLIC3, EPB41L4B, NCBP1, GLCE, ABAT, UBN1, MCUB, ARHGEF3, GINS1, CYP2A6, TSC22D2, ELP1, BST2, ZNF512B, DAPK1, NUP210, EEF1A2, CD55,
PEG3, LY6E, DPYSL2, MANSC1, APOA1, MN1, PON1, PDLIM2, FGL2, N4BP1, CDC34, ESR1, TAP2, SERPINE2, PCLAF, OAS1, TSPAN9, ENPP1, NDRG2, SLC61A1, TMEM186, FKBP1B, CRIP1, AQP3, ZW10,
SLCO3A1, SHC1, ADCY9, NR2F2, MED23, PCK1, C4BPB, TDO2, LAMP5, PAK6, PARP12, SECTM1, CRYBG1, SCAF4, COBLL1, SDC1, PTCH1, S100A8, UNG, SMAD4, HSPA1A, SOBP, OPN3, PLEKHJ1, ISL1,
DHRS2, PATJ, PPP1R3C, REEP1, AMIGO2, MTCL1, SCUBE2, LMNB1, GLTP, VIPR1, TBC1D9, IGF2BP3, TMEM204, NSDHL, CALML5, PMM2, FBP1, TMT1A, RBP1, COL10A1, ABCA12, PON3, SOX11, DACH1, FZD2,
BAZ2B, TEX10, TM4SF1, BMP4, TATDN2, TRIM14, PTGER4, EMP2, ABHD17A, IMPA2, PHACTR2, TMEM123, TIA1, EFNA1, PSMD5, PRSS8, CAMTA1, OAS3, MEIS2, PLXNC1, ST6GAL1, FGF13, NRGN, QPRT, ZNF217,
HOPX, FILIP1L, DENND1B, MEIS1, CSAD, HSD17B6, KCNS3, EXPH5, MAP7, PRKD3, RNH1, PEX11B, STK38L, ST3GAL5, UBP1, EXT1, CD200, SELENOT, MPZL2, MSLN, DCN, AZGP1, FZD10, ATAD2B, TP53I3,
FBXO21, LMO2, SPRED2, ACAA1, SQOR, SFRP1, SRGN, ID1, HBB, WT1, GOLGA4, PDLIM3, PLXNA2, MACF1, DNAJA3, REXO2, SYT1, ADGRF5, MTERF3, RPS4Y1, NEFM, PCSK6, PRKCZ, PHLDA2, ESRP2,
PXMP2, LGALS1, ANOS1, ID3, PDLIM5, SLC20A1, CD36, ALB, CHSY1, RUFY3, MSL2, NETO2, S100A7, SMAD7, TLE4, GAMT, BEX4, HPGD, TIMELESS, ELK3, RAPGEF5, POLE2, GNPTAB, ARHGAP45, NUDT9,
PRELID3B, CCR2, WEE1, BASP1, POLR3B, PLAC8, NDUFAB1, KRT18, COL2A1, RRP8, DPYSL3, IFIT5, CYP4B1, TYROBP, PROM1, CCL5, TYMP, AUTS2, ABHD10, CFB, DLK1, RANBP2

Down-regulated or lower (246):
LIF, SPINK1, VWA5A, PRR16, RAB11FIP1, NFAT5, TRIOBP, CXCL6, MME, MMP7, NRXN2, LGR5, CXCL5, SLC2A5, UCP2, VEZF1, TREM1, USH1C, RCN1, GCNT3, CD9, CHAC1, NID2, ITGB4, PKM,
CTH, RARRES1, PSPH, SCARA3, SLC7A1, FTH1, CKB, CD59, ALDH1A3, ADIRF, CALCA, CRYAB, POPDC3, CCND2, COL6A1, POLR2K, MID1, CALCOCO2, PPP2R5E, HOXA5, BHLHE41, TCL1A, EYA2, CAV2, MAN1A1,
MPC2, JAG1, HSPB6, BANK1, CYB5B, DDAH1, SPON2, LRRC23, FAM107A, MAP1LC3B, NR1H2, ATF4, TXNIP, IGLL1, SH3BGR, FCGBP, ENPP4, STC2, LARP6, PCOLCE2, CTSK, AOC1, CCDC86, CPM, COL3A1,
NXF3, BNIP3L, PRKCD, HPRT1, IKZF1, FAM110B, MSMB, TMEM260, YBX3, PLAAT3, RNF167, FXYD2, G0S2, GULP1, IL17RB, IGFBP6, ACP6, BBOF1, TM4SF20, OLFM4, TSPAN1, TMEM47, CHL1, MMP10, IMPA1,
TMEM231, DEPP1, IGFBP5, SLC7A11, COL1A2, PAEP, PLPP3, CYP1B1, RTN3, EPS8, SORD, MYBPC1, GEM, TFPI2, GFAP, HDAC6, S100A2, VTCN1, GNG11, FOXC1, ZIC1, NUP85, RABGAP1L, ASCL1, GLG1,
DUOX2, MET, PTGES, MMD, CHI3L1, FHL1, AHNAK2, LAMC2, MMP19, LOXL1, ACTB, LGALS4, TENT5A, VIL1, RAB13, SKAP2, E2F2, CUEDC1, ATF3, CCN3, RCAN1, KHDRBS3, LCN2, REG1A, CHMP4A,
MSX1, CDK5RAP3, GABRP, LAMB3, NME5, ARHGAP6, ASS1, CCL4, BBX, CD81, MT1X, CYBB, RAP2A, KDELR3, BRD4, SPA17, ALOX5, BIK, ASPH, TUBB2B, MS4A1, CTNND1, SPATA20, ASNS, MAMLD1,
SELENOP, EPHA4, LGALS3, INHBB, DEFB1, CPA3, SLC14A1, REG3A, SLC39A4, FTO, KCNJ16, KLK10, WBP2, STEAP1, CACNA1A, ELF3, SLCO4C1, HOXB6, EIF2S3, PLAU, PTN, BAG2, SLC7A5, NTS, CALB1,
KRT19, RRAGD, ANO1, DNTT, CA12, IL1R1, IGFBP4, LIN7A, DRC9, CD84, MMP12, FOXG1, MXRA5, ZBTB18, LYPLA1, SDCBP, SAT1, DDIT3, ADAMTS1, RUBCNL, BPGM, LTBP1, CFD, PTX3, ANK2,
SULT1C2, AK4, TMEM100, BMP2, GPC4, PLTP, ANXA11, TSPAN3, GPM6B, FKBP9, CALML4, CXCL13, TFF3, WNT5B, AP2B1, COCH, SCG2, S100A13, SQSTM1, CXCL1, HOXB7

Gene list: Bicuculline
